Organism: Mus musculus (genes given as human orthologs)
Source: Harmonizome dataset RummaGEO Gene Perturbation Signatures
Set type: gene perturbation
Association: gene-gene perturbation associations by differential expression of genes across RNA-seq samples from NCBI GEO
Measurement: gene expression by RNA-seq

Increased expression (594):
ABHD2, ACACA, ACCS, ACLY, ACO1, ACSL3, ACSL5, ACSM1, ACSS2, ACTC1, ACTG2, ADAMTS17, ADAT1, ADCY8, ADGRE5, ADGRG6, ADPRHL1, AFAP1, AFAP1L1, AGO3, AGPAT2, AHCYL2, ALDH3A1, AMPH, ANGPTL8,
ANKLE2, ANKRD27, ANKRD44, ANKS3, ANO5, ANP32E, ANTXR2, ANXA6, AOX1, AP1S3, AP2B1, APEH, APLNR, APOL6, APOOL, AQR, AREG, ARHGAP35, ARHGEF38, ARL5A, ASIC5, ASPNAT, ATG16L2, ATP13A4, ATP8A1,
ATRX, ATXN7L3B, BAIAP2L1, BCS1L, BDH2, BDNF, BIRC7, BLOC1S5, BLTP1, BMAL1, BMP2, BOD1L1, BRWD1, BTD, C11orf87, C1orf115, C1QL2, C1QTNF2, C1QTNF3, C8orf33, CACNA2D4, CACNB1, CALHM2, CAMK2A, CBR4,
CCDC167, CCDC180, CCDC73, CCL28, CCN3, CCN5, CCNI, CCNT2, CD1D, CDC37L1, CDC42EP1, CDC42SE2, CDIP1, CDKL5, CEP68, CFAP276, CFAP70, CFAP97, CFTR, CHD6, CHST15, CLASP1, CLCN4, CNN1, CNPY3,
COG5, COL13A1, COL7A1, COMT, COX7A1, CPA1, CPM, CPSF3, CPSF4L, CPSF6, CREB1, CRLF1, CRYBB3, CSNK2A1, CXorf38, CYB5B, CYB5R5, CYP2F1, CYP51A1, DACH1, DBT, DCAF11, DCDC2, DCP1B, DDR2,
DDRGK1, DDX5, DDX6, DENND2A, DERL3, DHCR24, DHCR7, DIPK1B, DKK4, DNAAF9, DNAH11, DNAH6, DNAJB14, DNALI1, DPH7, DPP8, DRC1, DRC11, DRC9, DTD1, DUSP10, DYRK2, EBF4, ECH1, ECHDC1,
ECM2, EDNRB, EFCAB14, EGFLAM, EHD4, EIF4B, EIF4E3, ELK4, ELOVL6, ELP2, EME2, EMID1, EMSY, ENDOD1, ENG, ENO4, ENPP2, EPB41L5, EPS15L1, ERCC2, ERRFI1, EXD2, EXOC7, F2RL1, FAM110A,
FAM120B, FAM120C, FAM124B, FAM13B, FAM149B1, FAM161B, FAM174B, FAM20A, FAM20B, FAM219B, FAM220A, FASN, FAT2, FAT4, FBH1, FBXL22, FDFT1, FDPS, FER1L5, FER1L6, FGD5, FGFR1OP2, FH, FHDC1, FMOD,
FOXO4, FOXP1, FSD2, FYCO1, FZD5, GAA, GAP43, GATD3, GBE1, GDI1, GDNF, GID4, GJA5, GLT8D2, GOLGA4, GPHRA, GPNMB, GPR108, GPR162, GPRASP1, GPRIN3, GRIK2, GRK3, GRPEL2, GSE1,
GTSF1L, GUCY1A1, GUCY1A2, HACD3, HADHA, HDAC8, HDHD2, HEATR5B, HEPACAM2, HEPHL1, HERC1, HERC2, HERPUD1, HEXB, HIBCH, HIF1AN, HK2, HMGCS1, HS2ST1, HSDL2, HSP90AB1, HSPB3, HSPH1, HUWE1, HYOU1,
ICE1, IDI1, IGFALS, IGSF10, IKZF4, IL11RA, IL13RA2, IL4, INPP4B, INSIG1, ITGA1, ITGAV, ITIH1, ITIH3, ITM2C, ITPKB, ITPR1, JCHAIN, KAT6A, KDR, KIAA0040, KIAA1671, KIAA2012, KIF27, KLHL13,
KLHL14, KLK8, KMT2A, KMT2C, KMT5B, KRT23, LEP, LMAN2L, LMBRD1, LMO2, LRCH1, LRP6, LSS, LTA4H, MACF1, MADD, MAGI3, MAK, MAML2, MAN1B1, MAP3K14, MARCHF2, MAT2A, MATN4, MAU2,
MBNL1, MCC, MCCC2, MDP1, ME1, MED23, MESD, METTL24, METTL3, METTL4, MFGE8, MGLL, MIMS1, MINDY2, MIP, MLXIPL, MMAA, MNS1, MPC2, MPDZ, MRAP, MRGPRG, MS4A2, MSI2, MTCP1,
MTHFD1, MTUS1, MYO6, MZB1, NCALD, NCKAP5, NCR1, NDNF, NDRG3, NDST1, NECTIN3, NELFB, NEURL4, NFE2L1, NME3, NOXA1, NPAS2, NPW, NR3C1, NSD1, NSDHL, NSUN7, NUDT18, NXF1, NXPE4,
OLFML2A, ORMDL3, OTUD1, OXTR, PAPOLG, PBX1, PCDH12, PCDHGA11, PCLO, PCOLCE2, PCYT2, PDE1C, PDE4D, PDE5A, PDE7B, PDGFRL, PDHA1, PDLIM3, PDP2, PEX19, PFKFB1, PGAP1, PGAP4, PGM5, PHAF1,
PHF1, PHKB, PHTF2, PIAS1, PICK1, PIEZO2, PIKFYVE, PIP4K2B, PITPNC1, PITPNM2, PKD2L2, PLAAT3, PLAGL1, PLPPR3, PLXDC1, PNCK, PNN, PON1, PPP1R12A, PPP1R3C, PQBP1, PRKAR1B, PROB1, PROM1, PRP4K,
PRPF40B, PRR5L, PSD2, PSD3, PTGER1, PTGFR, PTGR3, PTH1R, PTK2, PTPN4, PTPN5, PTPRM, PVRIG, RAB11B, RABGGTA, RALGAPA1, RAMP1, RAPGEF6, RASGRP3, RASSF3, RASSF6, RBM10, RBM6, RECQL, REEP5,
REPS2, RERG, RESP18, REV3L, RFLNA, RFXANK, RGL1, RGS11, RHBG, RIDA, RING1, RLBP1, RMDN3, RNF122, RNF144A, RNF151, RNF167, RNF215, RPH3AL, RSBN1, RSBN1L, RTF1, RTL3, RUNX1T1, SC5D,
SCAI, SCARF1, SCNN1B, SEMA4F, SENP2, SEPTIN4, SERTAD2, SFT2D3, SH3BGR, SH3PXD2A, SIKE1, SIRT5, SLC18B1, SLC1A3, SLC1A4, SLC25A1, SLC25A51, SLC26A1, SLC29A1, SLC2A4, SLC35F3, SLC38A4, SLC38A5, SLC4A1, SLC4A5,
SLC60A1, SLC6A3, SLC8A1, SLC9A9, SMAD6, SMG1, SMIM10L1, SMS, SNCA, SOD3, SP1, SPAG16, SPART, SPECC1L, SPEF2, SPON2, SQLE, SRCIN1, SREBF2, SRR, SS18, SSTR5, ST6GALNAC3, STARD3, STAU1,
STEEP1, STIMATE, STMND1, STUM, STX11, SUCLA2, SUCLG1, SUCNR1, SUPT20H, SUSD5, SYCP3, SYNM, SYP, SYT10, SYTL2, TAF1, TAFAZZIN, TAOK2, TBC1D32, TECR, TEKT1, TET1, TFF2, TGFBRAP1, THAP2,
THBS3, THRSP, TMBIM6, TMCC3, TMEM109, TMEM120B, TMEM135, TMEM163, TMEM26, TMEM64, TMEM81, TMTC2, TNFRSF19, TNS3, TOM1L2, TOMM34, TOMM40L, TOP1, TOR4A, TP53BP1, TRABD2B, TRAF7, TRAPPC12, TRARG1, TRIB2,
TRIM35, TRPC5, TRUB1, TSPAN12, TTC16, TTC29, TTC3, UBE2O, UBE4A, UBXN7, UNC119B, UNKL, USF3, USP40, USP45, UTS2R, VPS13A, VPS39, VTN, WDFY2, WDR5B, WDR93, WDR97, WIF1, WRN,
WSCD1, YAE1, ZBTB44, ZCCHC7, ZDHHC23, ZDHHC3, ZMYM2, ZNF106, ZNF236, ZNF319, ZNF445, ZNF592, ZNF606, ZNF609, ZNF827, ZNRF2, ZSCAN22, ZSCAN26, ZYG11B

Decreased expression (727):
PTGER2, NPM1, SYT8, PIM3, ODF2L, ECT2, AMMECR1, WIPI1, CLEC5A, SLC22A15, GLYATL3, BCOR, CELF4, PIWIL2, GPX7, ASH2L, COL22A1, SAMD14, GTPBP10, ALOXE3, CCNB1, RPS27L, SLC4A9, SKA2, ATP6V0D1,
SLC9C1, ADAM8, CHCT1, NUCLEOLIN, SPSB1, HGH1, GGT7, GARIN4, PABPC1L, TOLLIP, CIART, CXCL17, DMRTA2, GFPT2, C5AR2, SPDL1, EGLN3, ABCB1, MINDY3, FGFR1, UQCC2, B4GALT6, PCNA, DENND3, TIPIN,
INKA2, RELB, ULBP1, CD300LF, CSTB, DUSP22, NFU1, LRRC28, ATP6V1B2, CHRD, TNFRSF10B, CYP7B1, ANKFN1, CDYL, TANK, GTF2H1, DEDD2, UPP1, BBLN, MAMLD1, PALS2, FLOT1, PHF7, DEPDC5, CNDP2,
ADAMTS7, SULF2, FAM204A, XPO5, SIGLECL1, CCDC122, MIX23, SLC39A11, MDM2, NUDCD2, GTSF1, GET4, PCDH10, TDO2, DDX28, PELI2, WRAP53, PCDH8, PAPPA, CDKN3, TMEM63C, LOX, SIX4, RALB, REPS1,
LRP1, TEF, SMPDL3B, TRNP1, PRKAB2, MNT, F7, CIBAR1, SNRPG, RIN1, PER1, IL11, LST1, TMEM130, GSDME, RTN4RL2, PPIH, KIRREL1, SNX9, PDLIM7, SOX12, COPS5, MUCL3, BMP1, COL23A1,
GRINA, UCP2, ZSWIM7, STIL, ITIH2, DZIP1L, ADAM15, PLP2, BFSP1, CCHCR1, FGA, WNK4, SIGMAR1, SELE, SLC36A4, DR1, ALOX5AP, ST3GAL4, NDRG1, MMP12, POP4, SPHK1, SLC40A1, SLCO2A1, BBC3,
ANKRD34A, STEAP2, PALB2, SLC12A4, CASP3, ZWILCH, ZFPM2, BRINP1, IL36R, CD33, METTL22, LOC124904660, ORC6, FKBP5, BDKRB1, CLIP4, TMEM165, FKBP10, TULP4, TMEM37, B3GNT7, MDGA1, OAF, S100A4, MMP8,
CSNK1G1, PORCN, AUTS2, LOXL3, C19orf33, TIMP1, MED6, RAB15, MS4A8, HTRA2, CMSS1, CNBD2, APOBR, NALCN, AMER2, UBL7, BRCA1, DDIAS, SLC49A4, MACROD2, TMEM242, CENPM, PILRA, CEBPB, UBE2E2,
RNASEH2A, POC1A, DHPS, COX7B, MRPS28, PRR11, INF2, ISCA2, IQGAP2, CCR1, RSPO3, CHRND, RAD21, TBC1D20, FRMPD4, ADORA2B, MNAT1, EXOC4, PI15, DNA2, CAPNS1, PLEKHA7, PNPLA7, CLDN2, HCRTR1,
PRORP, COL5A2, ST3GAL5, OXGR1, PSRC1, CLEC7A, SPATS2, SOCS6, MMP19, PLBD2, PLEKHG3, RHCG, TTC6, REG4, KIF4A, RNF222, GPR68, SSC4D, GPR88, DTNBP1, CLEC12A, THYN1, S100A11, MEDAG, UCHL1,
NR1D2, CLEC4D, GALNT9, NR1H4, PFDN1, SAC3D1, SLC4A2, MTCH2, ROMO1, WASHC5, PGM3, CDKN1A, MYRIP, ANKRD37, AKT1S1, EREG, GDA, IL3, YBX1, CD276, AEBP1, CKS1B, COL3A1, HMGN2, ALPK1,
CENPK, SEMA6B, TNFRSF1A, SDC1, NWD2, RNASEH2B, WDR81, SGO2, ATF5, LIN54, COX20, SELENOH, ETV4, ATP1B1, ABR, AURKA, PCDH7, TLK2, CPEB2, NUTF2, DBF4, ACTN4, HOXA13, RBM3, AEBP2,
IL1RN, RAB32, RBMX2, DAB2, TTC39C, LTBP1, THRB, NTSR2, RAD51, CD200R1, CXCR2, SDK1, ZC3H6, JDP2, DIS3L2, CRTC3, KIAA1755, KIF18B, CNPPD1, PBDC1, LRRFIP2, HORMAD2, MCM8, LCN2, DAPK3,
SEMA3F, PPIC, GET3, DUSP5, RTN4, ALKBH2, IGF2BP1, TYROBP, SLC35F6, ANKRD12, ALKAL1, MMP9, MASTL, CDKL3, CLCN2, METRNL, RRM1, AJUBA, KIF5A, CCL17, CD248, LOXL4, CD300LB, EPHA8, DAP3,
NUP133, RNF169, ATP10A, SPMIP1, POLK, ARIH2, HAVCR2, TPD52, TSPAN4, BRSK1, PRR16, PPP1R13L, FGF21, HOOK2, CUEDC1, TPH2, RAD51AP1, RFC5, PLPPR2, CFB, KCNE4, PAK3, HMOX1, MRPL27, TOM1,
P4HA3, HR, SEMA5A, WEE1, GAREM2, ESD, FOXQ1, BGN, BABAM2, SRGAP1, COLGALT1, ALOX5, RAB3GAP2, ARL8A, KCNT1, S100A6, PLEKHA4, AXL, CKAP2L, GLA, ABCB11, CCDC57, NUP210L, CPLX3, INHBB,
CIP2A, BPIFB6, UAP1L1, EIF3H, SCRG1, RIPOR1, PXN, AK6, CD14, TSLP, NSRP1, NEMP1, IQGAP3, FOXL3, PIM1, HCN4, TRAF6, TENT2, TSEN54, KIF23, MMP14, DCAF5, SSBP4, NR1D1, SYCP2,
ITGB4, HHIPL2, GRM8, SLC16A14, ACAP3, HLX, PLK4, C5AR1, MED13L, CDC20, CCNG1, TBXAS1, HSF2, VDAC2, STEAP1, PTGIS, FOXD4, WDR62, ZBTB40, ECM1, RIN3, CAVIN3, SLC35E4, CP, MXD1,
STMN4, GLOD5, CUBN, MEGF11, CRY2, LZIC, PRIM2, SLIT3, CENPQ, EPS8L3, RETNLB, ERCC5, RAMP3, DTD2, S100A8, MPI, SPHK2, IL1B, DLGAP5, TJAP1, GTPBP1, SPC25, E2F7, RNF149, DLX2,
S100A9, SACK1D, MSTO1, NFKB2, EMP3, TPGS1, KPNA2, MAPKAPK3, TESMIN, COL1A2, BTBD19, DCBLD2, RAD51AP2, LRP12, RAD51B, MARK3, DGLUCY, QSOX1, REV1, CELF5, NKX2-8, GSR, CKS2, CORO1C, MRPL40,
CCBE1, ODC1, LHX6, ADGRG2, BCL2L1, DMXL2, GTSE1, PHLDA3, ROR2, SLC19A2, CDK1, SLC9A4, SPP1, CACNG7, TUBB3, ENO2, MARCKS, PRG4, VGLL3, FAS, GLRX3, MSRB1, ERLIN1, MCEMP1, LRG1,
DEPDC1, TACC3, LGALS1, DNPH1, CEP44, SLC25A30, GRXCR2, FMNL2, SLC23A3, NUDT17, ANLN, OSM, ZNHIT6, MAST2, PLPP4, BHLHE41, PRKG2, MAPK13, SLC2A3, UBE2E3, ATP1A1, EFCAB3, TCF7L2, NUP35, HAS1,
FAF2, UST, CCDC34, DBP, TLL1, TTLL2, TMEM132B, OXSR1, HIC1, APAF1, UCHL5, GXYLT1, EDA2R, TERB1, CYP7A1, CITED2, RHOC, MCTP1, DEFB125, HAT1, NSMCE2, SALL3, AMPD3, TACR3, FTH1,
NRIP3, PLAT, SLC39A14, HOGA1, TMEM213, MAP7D3, FBP1, SVOP, ARL6IP4, KIF20A, MFSD1, P2RY6, CLIC1, ZNF771, ZNF346, BUB1, RAD23B, GEMIN6, SEMA7A, PRC1, GARIN1A, SCLT1, RARA, CPT1C, AAAS,
TMEM82, NLRP12, GNB2, MST1R, ANKRD42, NKX3-1, ZMAT3, TLR6, MARK4, MMP20, BEX3, MAFB, GPR149, TENT5B, PCSK2, TAMALIN, MAD2L1, CCL2, KMT5A, DOCK5, CCL22, COL6A2, BLOC1S2, PDE6D, GSG1,
MARCHF3, TLNRD1, KIF2C, MSR1, PHF20, CGREF1, HPX, CDH23, NHP2, DYNLT2, KCTD12, SLC6A8, LRRC32, TIFA, RPL41, KIF3B, ENTPD7, FN1, TMEM120A, KLHDC8A, HP, CSF3R, SESN2, EPS8, NFYC,
UFSP2, LAP3, SNRPE, LECT2, MAMSTR, CKAP2, RAB34, F13A1, NR4A3, GPR19, INAVA, SPC24, H1-8, B3GNT3, OLR1, DCSTAMP, AEN, ZDHHC15, TRAM1L1, FXYD5, KDM2B, FBXW9, AGBL3, PADI3, TBX18,
HECTD2, CPT1A, HSD3B1, GSTCD, PPP1R11, GINS2, ZNF385A, CD80, CD63, RPP30, TYMS, PELO, PAK6, MELK, CCNB3, HMGB3, G2E3, CDK20, TSC1, VGF, ATG2A, DRG1, MRNIP, NUMBL, KNSTRN,
COL6A1, TREH, RAB11FIP5, DCTPP1, SH2D3C, ORM1, PGF, B4GALT1, TPO, SOAT2, CD164L2, STRN, EED, MINDY1, TMPRSS4, NKX1-1, IL18RAP, PSORS1C2, CASC3, PARP3, CCNB2, TMEM114, ROR1, MAF, CARMIL1,
DOC2B, SHC1

Gene set: GSE199606_5_v_4_csf2_mouse
wt 72h lung sex female strain c57bl/6n treated ricin time (h) 72 wild type cells vs ko 12h lung sex female strain c57bl/6n treated ricin time (h) 12 csf2ra / cells (RummaGEO, )
Study: GSE199606
Link: https://rummageo.com/term-search?q=GSE199606
